Gene list: AZD-8055_PANC-1
Species: Homo sapiens
Database: Harmonizome dataset Tahoe Therapeutics Tahoe 100M Perturbation Atlas
Description: AZD-8055 perturbation in PANC-1 cell line (Tahoe Therapeutics)
Set type: drug perturbation
Association: gene-drug perturbation associations by differential expression of gene following drug perturbation
Measurement: gene expression by RNA-seq

Increased expression (100):
AKAP12, RPS16, FNDC3B, TRIO, ITGA2, MACF1, THSD4, NAV2, KCNMA1, MYOF, AHNAK, UACA, SLC35F3, CRIM1, EGFR, SBF2, FMNL2, SMAD3, SERPINE1, MT2A, ACTG1, PITPNC1, DST, EEPD1, IGF1R,
ARHGEF28, NPM1, SQSTM1, FNIP1, ERO1A, SFTPA2, ZCCHC7, HMGA2, GOLGB1, CDK19, IGF2BP2, MYH9, LPP, ANO6, RPS2, ZBTB20, PTK2, CD44, SAMD4B, ASAP2, APP, ICAM1, MCTP1, AFAP1, AKAP13,
EEF1A1, ASAP1, JMJD1C, TANC2, SOD2, OGA, RB1CC1, HERC4, IMMP2L, PHF3, PRG2, SERINC1, STAG2, PDE10A, PIK3CA, CD59, KLHL24, AKAP9, ATXN1, RPS3, SDK1, SPIRE1, SMG1, ITGAV, MYO1E,
KMT2A, HDAC9, DOCK5, DSCAM, RICTOR, USP34, MAGI2, SDCCAG8, CA8, TBC1D8, SPTBN1, REV3L, LRRC49, TBC1D22A, VPS13B, LRRFIP1, CTBP2, AGAP1, EXOC4, VIM, TNRC6B, PABPC1, EIF1, MAML3, HIVEP2

Decreased expression (100):
- SCD (stearoyl-CoA desaturase)
- HSPA5 (heat shock protein family A (Hsp70) member 5)
- HSP90B1 (heat shock protein 90 beta family member 1)
- PTMA (prothymosin alpha)
- RTN4 (reticulon 4)
- TMEM41B (transmembrane protein 41B)
- TMSB10 (thymosin beta 10)
- ACTN4 (actinin alpha 4)
- TXNRD1 (thioredoxin reductase 1)
- SEMA4B (semaphorin 4B)
- GAPDH (glyceraldehyde-3-phosphate dehydrogenase)
- HSP90AA1 (heat shock protein 90 alpha family class A member 1)
- PSMC4 (proteasome 26S subunit, ATPase 4)
- RPL35A (ribosomal protein L35a)
- P4HB (prolyl 4-hydroxylase subunit beta)
- KPNB1 (karyopherin subunit beta 1)
- HNRNPA2B1 (heterogeneous nuclear ribonucleoprotein A2/B1)
- EGR1 (early growth response 1)
- PGK1 (phosphoglycerate kinase 1)
- FTL (ferritin light chain)
- CARD18 (caspase recruitment domain family member 18)
- PDIA3 (protein disulfide isomerase family A member 3)
- HSPD1 (heat shock protein family D (Hsp60) member 1)
- FBL (fibrillarin rRNA 2'-O-methyltransferase)
- RPLP1 (ribosomal protein lateral stalk subunit P1)
- FOSL1 (FOS like 1, AP-1 transcription factor subunit)
- ANXA2 (annexin A2)
- CALR (calreticulin)
- EIF3K (eukaryotic translation initiation factor 3 subunit K)
- PHLDA1 (pleckstrin homology like domain family A member 1)
- KRT8 (keratin 8)
- RHOBTB3 (Rho related BTB domain containing 3)
- YWHAB (tyrosine 3-monooxygenase/tryptophan 5-monooxygenase activation protein beta)
- YBX1 (Y-box binding protein 1)
- SMC4 (structural maintenance of chromosomes 4)
- GNAS (GNAS complex locus)
- LDHA (lactate dehydrogenase A)
- CYCS (cytochrome c, somatic)
- GARS1 (glycyl-tRNA synthetase 1)
- TOP2A (DNA topoisomerase II alpha)
- SLC16A3 (solute carrier family 16 member 3)
- WDR45B (WD repeat domain 45B)
- TIMM50 (translocase of inner mitochondrial membrane 50)
- S100A10 (S100 calcium binding protein A10)
- CALU (calumenin)
- ARPC2 (actin related protein 2/3 complex subunit 2)
- DSTN (destrin, actin depolymerizing factor)
- ANLN (anillin, actin binding protein)
- RPLP2 (ribosomal protein lateral stalk subunit P2)
- DPY19L1 (dpy-19 like C-mannosyltransferase 1)
- SUPT5H (SPT5 homolog, DSIF elongation factor subunit)
- PLEKHG2 (pleckstrin homology and RhoGEF domain containing G2)
- GCNT2 (glucosaminyl (N-acetyl) transferase 2 (I blood group))
- AP2B1 (adaptor related protein complex 2 subunit beta 1)
- TNFRSF10B (TNF receptor superfamily member 10b)
- SPRED2 (sprouty related EVH1 domain containing 2)
- RRBP1 (ribosome binding protein 1)
- DGKD (diacylglycerol kinase delta)
- ACACA (acetyl-CoA carboxylase alpha)
- ATP5F1B (ATP synthase F1 subunit beta)
- TUBA1B (tubulin alpha 1b)
- PKM (pyruvate kinase M1/2)
- NCEH1 (neutral cholesterol ester hydrolase 1)
- HELLS (helicase, lymphoid specific)
- TRA2B (transformer 2 beta homolog)
- NFE2L2 (NFE2 like bZIP transcription factor 2)
- RBM25 (RNA binding motif protein 25)
- HMGCS1 (3-hydroxy-3-methylglutaryl-CoA synthase 1)
- ACSL3 (acyl-CoA synthetase long chain family member 3)
- IER3 (immediate early response 3)
- TPI1 (triosephosphate isomerase 1)
- GPRC5A (G protein-coupled receptor class C group 5 member A)
- TSC22D2 (TSC22 domain family member 2)
- VDAC1 (voltage dependent anion channel 1)
- PNPT1 (polyribonucleotide nucleotidyltransferase 1)
- SREBF2 (sterol regulatory element binding transcription factor 2)
- ACTR2 (actin related protein 2)
- AKT2 (AKT serine/threonine kinase 2)
- RPS19 (ribosomal protein S19)
- ID1 (inhibitor of DNA binding 1)
- TUBB (tubulin beta class I)
- R3HDM1 (R3H domain containing 1)
- RPS6 (ribosomal protein S6)
- PRKDC (protein kinase, DNA-activated, catalytic subunit)
- MKI67 (marker of proliferation Ki-67)
- FDPS (farnesyl diphosphate synthase)
- PRDX1 (peroxiredoxin 1)
- PA2G4 (proliferation-associated 2G4)
- RAN (RAN, member RAS oncogene family)
- PDIA6 (protein disulfide isomerase family A member 6)
- CAPZA1 (capping actin protein of muscle Z-line subunit alpha 1)
- HMGB1 (high mobility group box 1)
- CAVIN1 (caveolae associated protein 1)
- HM13 (histocompatibility minor 13)
- S100A9 (S100 calcium binding protein A9)
- MAP3K20 (mitogen-activated protein kinase kinase kinase 20)
- ATP5F1E (ATP synthase F1 subunit epsilon)
- INSIG1 (insulin induced gene 1)
- LDLR (low density lipoprotein receptor)
- IMMT (inner membrane mitochondrial protein)
